# carbachol-3042

Organism: Homo sapiens
Source: Harmonizome dataset CMAP Signatures of Differentially Expressed Genes for Small Molecules
Set type: small molecule perturbation
Association: gene-small molecule associations by differential expression of gene following small molecule perturbation
Measurement: gene expression by microarray

Increased expression (99):
- SLC19A1 (solute carrier family 19 member 1)
- YTHDC2 (YTH N6-methyladenosine RNA binding protein C2)
- ACOXL (acyl-CoA oxidase like)
- TBC1D1 (TBC1 domain family member 1)
- CTSF (cathepsin F)
- DUSP1 (dual specificity phosphatase 1)
- RHOH (ras homolog family member H)
- ZCCHC4 (zinc finger CCHC-type containing 4)
- TSC22D3 (TSC22 domain family member 3)
- EPS8L1 (EPS8 signaling adaptor L1)
- TK2 (thymidine kinase 2)
- ITGBL1 (integrin subunit beta like 1)
- PER1 (period circadian regulator 1)
- ACHE (acetylcholinesterase (Yt blood group))
- CLDN9 (claudin 9)
- AKR1C4 (aldo-keto reductase family 1 member C4)
- AREG (amphiregulin)
- SVEP1 (sushi, von Willebrand factor type A, EGF and pentraxin domain containing 1)
- PSG1 (pregnancy specific beta-1-glycoprotein 1)
- SCARF1 (scavenger receptor class F member 1)
- ABHD6 (abhydrolase domain containing 6, acylglycerol lipase)
- TAS2R1 (taste 2 receptor member 1)
- KCNK1 (potassium two pore domain channel subfamily K member 1)
- DRC4 (dynein regulatory complex subunit 4)
- AK1 (adenylate kinase 1)
- MUC5AC (mucin 5AC, oligomeric mucus/gel-forming)
- PTGDR2 (prostaglandin D2 receptor 2)
- GUCY1A1 (guanylate cyclase 1 soluble subunit alpha 1)
- L3MBTL1 (L3MBTL histone methyl-lysine binding protein 1)
- ZFHX3 (zinc finger homeobox 3)
- FGFR1 (fibroblast growth factor receptor 1)
- PCDH11Y (protocadherin 11 Y-linked)
- LOC647070
- CCDC170 (coiled-coil domain containing 170)
- MEIS3P1 (Meis homeobox 3 pseudogene 1)
- PPP4R4 (protein phosphatase 4 regulatory subunit 4)
- SHOX2 (SHOX homeobox 2)
- CCL20 (C-C motif chemokine ligand 20)
- SRRM2 (serine/arginine repetitive matrix 2)
- SLC16A5 (solute carrier family 16 member 5)
- MAN1A2 (mannosidase alpha class 1A member 2)
- CD163 (CD163 molecule)
- CACNG1 (calcium voltage-gated channel auxiliary subunit gamma 1)
- SRF (serum response factor)
- IGFBP5 (insulin like growth factor binding protein 5)
- RIPOR2 (RHO family interacting cell polarization regulator 2)
- INSL5 (insulin like 5)
- APOL3 (apolipoprotein L3)
- SLC48A1 (solute carrier family 48 member 1)
- SIGLEC7 (sialic acid binding Ig like lectin 7)
- ANGPT4 (angiopoietin 4)
- TMOD1 (tropomodulin 1)
- COL6A1 (collagen type VI alpha 1 chain)
- CREBBP (CREB binding lysine acetyltransferase)
- KLK10 (kallikrein related peptidase 10)
- CARD10 (caspase recruitment domain family member 10)
- IL1R2 (interleukin 1 receptor type 2)
- JHY (junctional cadherin complex regulator)
- ADORA3 (adenosine A3 receptor)
- LHX6 (LIM homeobox 6)
- GLS2 (glutaminase 2)
- FKBP5 (FKBP prolyl isomerase 5)
- DRD2 (dopamine receptor D2)
- STX11 (syntaxin 11)
- ACSM1 (acyl-CoA synthetase medium chain family member 1)
- EPHA4 (EPH receptor A4)
- SLC1A3 (solute carrier family 1 member 3)
- GHRH (growth hormone releasing hormone)
- ALOX5 (arachidonate 5-lipoxygenase)
- KIR2DL4 (killer cell immunoglobulin like receptor, two Ig domains and long cytoplasmic tail 4)
- CLTC (clathrin heavy chain)
- KIF26B (kinesin family member 26B)
- PLEK2 (pleckstrin 2)
- LMNA (lamin A/C)
- PLSCR3 (phospholipid scramblase 3)
- LRRC37BP1 (leucine rich repeat containing 37B pseudogene 1)
- SCARB2 (scavenger receptor class B member 2)
- KCNJ5 (potassium inwardly rectifying channel subfamily J member 5)
- ASCL1 (achaete-scute family bHLH transcription factor 1)
- CCDC9 (coiled-coil domain containing 9)
- TRIM3 (tripartite motif containing 3)
- AP1M2 (adaptor related protein complex 1 subunit mu 2)
- MTUS1 (microtubule associated scaffold protein 1)
- ERBB3 (erb-b2 receptor tyrosine kinase 3)
- ZBTB16 (zinc finger and BTB domain containing 16)
- OLAH (oleoyl-ACP hydrolase)
- IDS (iduronate 2-sulfatase)
- C10orf95 (chromosome 10 open reading frame 95)
- NR2F2 (nuclear receptor subfamily 2 group F member 2)
- CNOT9 (CCR4-NOT transcription complex subunit 9)
- STMN4 (stathmin 4)
- PLA2G2E (phospholipase A2 group IIE)
- TRIL (TLR4 interactor with leucine rich repeats)
- GABARAPL3 (GABA type A receptor associated protein like 3 (pseudogene))
- RBFOX1 (RNA binding fox-1 homolog 1)
- MED16 (mediator complex subunit 16)
- FLT3 (fms related receptor tyrosine kinase 3)
- SSH3 (slingshot protein phosphatase 3)
- GPR161 (G protein-coupled receptor 161)

Decreased expression (98):
SPATA2L, MKRN3, FGF6, ZNF493, GDAP1, SLC25A23, SLC17A2, MBNL3, BSPRY, CCL2, NSD3, ENO2, MRAS, C1orf159, DDX6, DYNC2H1, DNAJC1, HRAS, OR7E47P, PRSS53, FGF23, ENAH, GPR3, EEF2KMT, ST8SIA5,
TMEM212, RPL23AP32, SCAMP4, KIAA0753, SMR3A, DYSF, MAP3K1, AP5S1, ADAP2, TRAPPC14, SV2A, LSM14B, RHOBTB1, THBS3, TANC2, MFSD11, ARL15, RWDD2A, ZNF16, PCYT2, SERPINI2, SLC4A2, ALDOAP2, LTB, LTBP2,
SIRT6, MRNIP, PLS1, KPTN, NSUN6, SLC38A6, SPACA9, ARAP3, HNRNPA3P1, SH2D3C, ETV4, TSC22D4, CTPS2, ZBTB6, KPNA5, PCNX4, NME8, GJA1, ABI3BP, PAK1, LY6D, WASF3, FUT8, CAMTA2, ABHD4,
GABRA4, RCAN3, H1-5, CD82, CD3D, SPI1, HROB, ELAC1, GLCE, MX2, PTPRS, ACP3, TUT1, SMUG1, ZBED1, TRIM9, UPK3A, TUFT1, KBTBD4, SLC15A3, STIMATE, CYP27B1, SETD1A
